ZNF821
Homo sapiens, Harmonizome dataset CM4AI KOLF21J CRISPRi Gene Perturbation Atlas

zinc finger protein 821. This gene encodes a protein with two C2H2 zinc finger motifs and a score-and-three (23)-amino acid peptide repeat (STPR) domain. The STPR domain of the encoded protein binds to double stranded DNA and may also contain a nuclear localization signal, suggesting that this protein interacts with chromosomal DNA. Alternatively spliced transcript variants encoding multiple isoforms have been observed for this gene. [provided by RefSeq, Jan 2011] (NCBI Entrez Gene Database, 55565)

Set type: gene perturbation
Association: gene-gene perturbation associations by differential expression of gene A following perturbation of gene B
Measurement: gene expression by RNA-seq

Increased expression (255):
ISM2, NXPH3, MAGEA6, PCDHB9, SSTR1, SOX18, NOD2, GSX2, CLEC19A, NRAP, EPB42, SKOR2, NANOS3, SPAM1, PLCXD3, FPR3, PRB1, SLC22A16, ATP6V1B1, KLHL34, CFHR3, PDE6C, AKAP14, IYD, CTRC,
PDE7B, OR6M1, COPZ2, PNOC, SETSIP, MUC22, ATOH7, HLA-DPA1, RPEL1, GSTT2, NWD2, ARSH, CLCF1, DPPA3, MOGAT3, SLC15A5, OLIG1, SSMEM1, ASB17, CA1, SLC9C2, SPRR1B, THRSP, RGL4, RPL3L,
TMEM71, ST8SIA4, CSNK2A2IP, CLXN, PLAAT2, CPHXL2, GMCL2, H1-6, SQOR, GBP7, GPX6, ALX4, TBC1D3L, MYPN, MEIOSIN, TMEM225B, SPMIP11, CIMIP4, LITAFD, CPNE8-AS1, CIMAP1B, LOC124906010, ZNF593OS, MDFIC2, MUCL3,
IHO1, CLEC20A, DOK7, FAM228A, SLC9A3, IAPP, TLR4, OR2A12, ANXA13, AXDND1, MAG, TRIM60, ARL5C, KLHL33, NKX2-4, C1QL4, SPDYC, CSAG3, ASIC4, GPR85, TAS1R1, BLNK, C7, SAA4, PGLYRP4,
PGLYRP1, CNTFR, CCR8, IL36B, AGBL4, SLC6A17, FSHR, SERPIND1, TMEM31, LRRC36, B4GALNT2, TPPP3, APOB, TSPAN32, CALML6, LYPD5, ANKRD2, RTN4RL1, CD8A, LYPD4, CHRM4, FITM1, LST1, ADGRF5, CSF2RB,
CLIC3, CDH19, APOC2, MUC16, VWA3B, LOC107986837, CHRNA6, P2RX2, CATIP, UTS2B, CPA2, SLC6A13, ERICH6, CLDN34, CERKL, FATE1, KLHL6, CXCR4, LY96, TPSB2, PRSS38, TMPRSS13, NYX, OR5A1, NPC1L1,
KIF19, PDK4, KCNA7, BTG4, IRX1, DRC7, ICAM4, ZNF831, LOXL4, TMEM255A, SPINT4, PLA2G4D, SERPINB2, SLCO1C1, ADRA1B, TGM1, PRSS22, SNAI2, SOST, LGALS12, MS4A12, RAB7B, TAS2R43, MST1R, F13A1,
SPSB4, TMEM25, SNTB1, ZNF174, IL15, ACP3, ZDHHC11B, GLB1L2, MEP1B, ANKRD53, COL9A2, UBXN2A, ZNF618, ATP1B2, OBSL1, CTCFL, RPL36AL, POLR1D, RASA3, MIS18A, HOOK3, STT3A, RPS16, SLC3A2, IL11,
LMF1, CTSZ, FARP2, SPON1, NRG1, ELMOD1, TRAF3IP2, CENPU, OR6A2, SFTPB, ADM, GABRA1, WFDC1, PCDHGA7, ONECUT1, ELK1, SOD1, GIGYF1, PCDHA10, MEAK7, IGFBP2, WDR27, IMPA1, UPF3B, H3-3A,
ZNF280B, GDAP1, NAP1L3, CPAP, EIF3L, AATF, TSSK3, MED7, PPP1R2, CEP20, CTDP1, IFNGR2, ZNF181, EDF1, CUL7, SHLD2, NUDT2, HSPB1, TXN, DBN1, GNAS, ADGRB3, TBC1D32, PKIB, GLI1,
CYB5R1, KRT10, ARHGAP18, TRMT2B, RAD51

Decreased expression (96):
- PON3 (paraoxonase 3)
- PDZRN4 (PDZ domain containing ring finger 4)
- CLDND2 (claudin domain containing 2)
- OVCH2 (ovochymase 2)
- FAM43B (family with sequence similarity 43 member B)
- HIPK4 (homeodomain interacting protein kinase 4)
- ELAVL3 (ELAV like RNA binding protein 3)
- HAPLN1 (hyaluronan and proteoglycan link protein 1)
- PLSCR2 (phospholipid scramblase 2)
- TNFRSF6B (TNF receptor superfamily member 6b)
- COL15A1 (collagen type XV alpha 1 chain)
- FNDC9 (fibronectin type III domain containing 9)
- C8orf48 (chromosome 8 open reading frame 48)
- LRRC32 (leucine rich repeat containing 32)
- HGF (hepatocyte growth factor)
- PRSS36 (serine protease 36)
- NUDT18 (nudix hydrolase 18)
- CRYGN (crystallin gamma N)
- OXER1 (oxoeicosanoid receptor 1)
- NLRC3 (NLR family CARD domain containing 3)
- SCN2B (sodium voltage-gated channel beta subunit 2)
- FAM240C (family with sequence similarity 240 member C)
- UPK1A (uroplakin 1A)
- KCND1 (potassium voltage-gated channel subfamily D member 1)
- C9orf43 (chromosome 9 open reading frame 43)
- GFI1B (growth factor independent 1B transcriptional repressor)
- MXRA5 (matrix remodeling associated 5)
- KLK6 (kallikrein related peptidase 6)
- RNASE4 (ribonuclease A family member 4)
- ALDH3B1 (aldehyde dehydrogenase 3 family member B1)
- ALOXE3 (arachidonate epidermal lipoxygenase 3)
- PTPRC (protein tyrosine phosphatase receptor type C)
- GDA (guanine deaminase)
- FMO5 (flavin containing dimethylaniline monoxygenase 5)
- SPESP1 (sperm equatorial segment protein 1)
- AP2A2 (adaptor related protein complex 2 subunit alpha 2)
- CNTNAP5 (contactin associated protein family member 5)
- SMC1B (structural maintenance of chromosomes 1B)
- ASMTL (acetylserotonin O-methyltransferase like)
- CCDC71 (coiled-coil domain containing 71)
- TTC21A (tetratricopeptide repeat domain 21A)
- KCNQ3 (potassium voltage-gated channel subfamily Q member 3)
- ZNF829 (zinc finger protein 829)
- FGFR1 (fibroblast growth factor receptor 1)
- CAMK4 (calcium/calmodulin dependent protein kinase IV)
- CHCHD1 (coiled-coil-helix-coiled-coil-helix domain containing 1)
- TFAP2E (transcription factor AP-2 epsilon)
- TUBB6 (tubulin beta 6 class V)
- MRPL49 (mitochondrial ribosomal protein L49)
- EAF1 (ELL associated factor 1)
- RHOB (ras homolog family member B)
- KANSL1L (KAT8 regulatory NSL complex subunit 1 like)
- DNM2 (dynamin 2)
- SRP68 (signal recognition particle 68)
- MAPRE2 (microtubule associated protein RP/EB family member 2)
- SLC60A1 (solute carrier family 60 member 1)
- KCNJ3 (potassium inwardly rectifying channel subfamily J member 3)
- PNPLA8 (patatin like domain 8, phospholipase A2)
- ATP8A2 (ATPase phospholipid transporting 8A2)
- ITPKB (inositol-trisphosphate 3-kinase B)
- AAGAB (alpha and gamma adaptin binding protein)
- RPS20 (ribosomal protein S20)
- TRAPPC12 (trafficking protein particle complex subunit 12)
- CHMP4A (charged multivesicular body protein 4A)
- KIF3A (kinesin family member 3A)
- DNAI3 (dynein axonemal intermediate chain 3)
- MCM6 (minichromosome maintenance complex component 6)
- CENPE (centromere protein E)
- LOC102723564 (E3 ubiquitin-protein ligase HERC2-like)
- CACNA1F (calcium voltage-gated channel subunit alpha1 F)
- CYP2J2 (cytochrome P450 family 2 subfamily J member 2)
- AKNA (AT-hook transcription factor)
- POU2F1 (POU class 2 homeobox 1)
- COX11 (cytochrome c oxidase copper chaperone COX11)
- PKD2 (polycystin 2, transient receptor potential cation channel)
- PPP1R3E (protein phosphatase 1 regulatory subunit 3E)
- FITM2 (fat storage inducing transmembrane protein 2)
- SERINC3 (serine incorporator 3)
- ZNF790 (zinc finger protein 790)
- AOC2 (amine oxidase copper containing 2)
- ARL11 (ARF like GTPase 11)
- TJAP1 (tight junction associated protein 1)
- KBTBD12 (kelch repeat and BTB domain containing 12)
- ARTN (artemin)
- SLC44A1 (solute carrier family 44 member 1)
- ALS2CL (ALS2 C-terminal like)
- NANOS1 (nanos C2HC-type zinc finger 1)
- PTCHD4 (patched domain containing 4)
- AKAP1 (A-kinase anchoring protein 1)
- CNTN1 (contactin 1)
- LIG1 (DNA ligase 1)
- SHISA6 (shisa family member 6)
- LANCL1 (LanC like glutathione S-transferase 1)
- EHBP1 (EH domain binding protein 1)
- TMEM161A (transmembrane protein 161A)
- MTRR (5-methyltetrahydrofolate-homocysteine methyltransferase reductase)
